Gene set: NKX3-2
Species: Homo sapiens
Database: Harmonizome dataset CM4AI KOLF21J CRISPRi Gene Perturbation Atlas
Description: NK3 homeobox 2. This gene encodes a member of the NK family of homeobox-containing proteins. The encoded protein may play a role in skeletal development. [provided by RefSeq, Jul 2008] (NCBI Entrez Gene Database, 579)
Set type: gene perturbation
Association: gene-gene perturbation associations by differential expression of gene A following perturbation of gene B
Measurement: gene expression by RNA-seq

Increased expression (216):
SLC26A9, UCP3, DSG3, CD300A, SULT1A2, OLFM4, GABRA1, GPR22, TRPV3, MS4A18, LRRC56, NRAP, IL5RA, HEATR9, SPAM1, SPATA31A6, HCRTR1, AKR1C2, TRIM10, PCDHB7, CAPNS2, AZGP1, SOWAHB, GNRH2, ABRA,
PRG2, ANKRD30B, NPC1L1, ASCL3, AOC1, MMP12, IFITM10, PPP1R3G, NR2F2, DHRS9, BTBD16, MUC22, NAA11, PTK6, ATOH7, MYO1A, MRC1, CPLX1, SPHK1, RNASE9, FRMPD2, FAM90A12, ADRB1, SELL, HNF1A,
LTB, PTH, CLEC17A, TACR2, TPTE, AWAT1, SPI1, LDB3, TMOD4, LOC124902436, SRARP, CFAP276, GARIN1A, SPDYE9, TRARG1, FAM240B, EIF2S3B, CES4A, TLR8, SCRT2, PIGZ, NDRG1, CFHR1, LOC124905976, SOX1,
NKAPL, SLC6A4, UCN, USP26, FAM3D, FPR3, CYP26C1, SIM2, GOLGA7B, NPIPB9, WNT11, TNFRSF14, TRIM60, CLDN2, OASL, SECTM1, CHRND, CCNO, KCNK4, CDH19, CLEC4D, HUS1B, PSKH2, GABRR3, EMP1,
AGXT2, IFITM5, CPA2, SLC6A17, BPIFB1, HHAT, CHRNA6, OR56A3, GPR12, SERPINB10, ANKRD63, SCML4, MRPS18B, COX7B2, P2RX6, ORM1, IL21, ARHGAP40, LAMB4, GOLGA8T, RIIAD1, NR1D1, PHOX2A, CD24, PSG3,
PRSS38, C20orf144, PTPN20, ANKRD55, ARR3, HTR1B, AGAP2, GSTA1, B4GALNT1, ITGA8, GAL3ST2, PPEF2, DAND5, EPO, OR13A1, CPZ, KCNC3, MAGEB17, HSPB9, SCGB1A1, PDCD1, AGR3, IL12A, CHRM4, GLT6D1,
APOL1, CHRM1, GP1BB, A3GALT2, IL17REL, MAGEA11, TICAM1, GAB3, RNF180, AUNIP, ITGB8, DAGLA, GPNMB, ATP8B3, STMP1, XBP1, ADH5, B3GALT6, SIGMAR1, SH2D4A, RAB11FIP1, AP1S3, CDH10, UQCRB, CAB39,
KLHL14, FNTA, SWAP70, ETV5, UBA52, DGLUCY, HLA-B, OLAH, SIX2, SH2D3C, GPR183, EFCAB12, PCDHGB2, CIITA, AMBP, TRPM2, IL17C, KLF11, SND1, ZNF512, TM9SF3, TMED1, RCE1, CAAP1, LRIF1,
ATP5F1D, CRELD1, SLC15A3, TRMT44, TMEM236, HIPK1, TCP1, LGI2, LRRC37A2, KDR, ZNF696, NEXMIF, TMEM14A, WWP2, MORN4, CCDC149

Decreased expression (115):
- SPMIP2 (sperm microtubule inner protein 2)
- HBA1 (hemoglobin subunit alpha 1)
- CSMD3 (CUB and Sushi multiple domains 3)
- UBE2U (ubiquitin conjugating enzyme E2 U)
- PCDH8 (protocadherin 8)
- RPL3L (ribosomal protein L3 like)
- MGARP (mitochondria localized glutamic acid rich protein)
- ATP8B4 (ATPase phospholipid transporting 8B4 (putative))
- TAS2R13 (taste 2 receptor member 13)
- LDHC (lactate dehydrogenase C)
- SCIN (scinderin)
- EYA4 (EYA transcriptional coactivator and phosphatase 4)
- CDCP1 (CUB domain containing protein 1)
- CDAN1 (codanin 1)
- CYP2C19 (cytochrome P450 family 2 subfamily C member 19)
- LMO1 (LIM domain only 1)
- ZFP57 (ZFP57 zinc finger protein)
- ZNF593OS (ZNF593 opposite strand)
- C1QTNF12 (C1q and TNF related 12)
- PNMA8B (PNMA family member 8B)
- PHF24 (PHD finger protein 24)
- GIPR (gastric inhibitory polypeptide receptor)
- RAB37 (RAB37, member RAS oncogene family)
- GATA4 (GATA binding protein 4)
- LEKR1 (leucine, glutamate and lysine rich 1)
- SAXO5 (stabilizer of axonemal microtubules 5)
- OVOL3 (ovo like zinc finger 3)
- HNF4A (hepatocyte nuclear factor 4 alpha)
- NOTO (notochord homeobox)
- NUAK1 (NUAK family kinase 1)
- IGFL4 (IGF like family member 4)
- KMO (kynurenine 3-monooxygenase)
- SLC6A12 (solute carrier family 6 member 12)
- AKNAD1 (AKNA domain containing 1)
- PCDHA13 (protocadherin alpha 13)
- PLCD4 (phospholipase C delta 4)
- CAGE1 (cancer antigen 1)
- SPINK9 (serine peptidase inhibitor Kazal type 9)
- EBF3 (EBF transcription factor 3)
- CLIC5 (CLIC family member 5)
- ANTKMT (adenine nucleotide translocase lysine methyltransferase)
- IGIP (IgA inducing protein)
- NICN1 (nicolin 1, tubulin polyglutamylase complex subunit)
- DAW1 (dynein assembly factor with WD repeats 1)
- KCTD13 (potassium channel tetramerization domain containing 13)
- C8orf34 (chromosome 8 open reading frame 34)
- PM20D1 (peptidase M20 domain containing 1)
- PCDHGA8 (protocadherin gamma subfamily A, 8)
- CD200R1L (CD200 receptor 1 like)
- PDZD7 (PDZ domain containing 7)
- VPS37A (VPS37A subunit of ESCRT-I)
- SPDYE21 (speedy/RINGO cell cycle regulator family member E21)
- TMEM278 (transmembrane protein 278)
- TARS1 (threonyl-tRNA synthetase 1)
- SESN1 (sestrin 1)
- ARL17A (ARF like GTPase 17A)
- ARL4C (ARF like GTPase 4C)
- F10 (coagulation factor X)
- AKAP13 (A-kinase anchoring protein 13)
- FLVCR2 (FLVCR choline and putative heme transporter 2)
- GRIK4 (glutamate ionotropic receptor kainate type subunit 4)
- HOMER1 (homer scaffold protein 1)
- PTPN14 (protein tyrosine phosphatase non-receptor type 14)
- POLR2J3 (RNA polymerase II subunit J3)
- CLEC2L (C-type lectin domain family 2 member L)
- SEC13 (SEC13 homolog, nuclear pore and COPII component)
- CDCA7 (cell division cycle associated 7)
- HDAC9 (histone deacetylase 9)
- SLC49A3 (solute carrier family 49 member 3)
- KCNH1 (potassium voltage-gated channel subfamily H member 1)
- CLUL1 (clusterin like 1)
- IGFBP3 (insulin like growth factor binding protein 3)
- RSL24D1 (ribosomal L24 domain containing 1)
- LCTL (lactase like)
- TMEM65 (transmembrane protein 65)
- PITPNA (phosphatidylinositol transfer protein alpha)
- DIP2A (DIP2 acetate--CoA ligase A)
- PDIK1L (PDLIM1 interacting kinase 1 like)
- JADE1 (jade family PHD finger 1)
- BLTP3A (bridge-like lipid transfer protein family member 3A)
- C19orf38 (chromosome 19 open reading frame 38)
- POLR3B (RNA polymerase III subunit B)
- GCLC (glutamate-cysteine ligase catalytic subunit)
- ADAM32 (ADAM metallopeptidase domain 32)
- NAP1L1 (nucleosome assembly protein 1 like 1)
- ZXDB (zinc finger X-linked duplicated B)
- ICMT (isoprenylcysteine carboxyl methyltransferase)
- GNG12 (G protein subunit gamma 12)
- HMGN5 (high mobility group nucleosome binding domain 5)
- CEACAM19 (CEA cell adhesion molecule 19)
- CA11 (carbonic anhydrase 11 (inactive))
- TULP2 (TUB like protein 2)
- NUBP2 (NUBP iron-sulfur cluster assembly factor 2, cytosolic)
- OR4D1 (olfactory receptor family 4 subfamily D member 1)
- FGF4 (fibroblast growth factor 4)
- YIPF4 (Yip1 domain family member 4)
- FGF2 (fibroblast growth factor 2)
- ENTREP1 (endosomal transmembrane epsin interactor 1)
- DISP3 (dispatched RND transporter family member 3)
- HYCC1 (hyccin PI4KA lipid kinase complex subunit 1)
- SMIM12 (small integral membrane protein 12)
- KCNQ5 (potassium voltage-gated channel subfamily Q member 5)
- EHD2 (EH domain containing 2)
- RNF216 (ring finger protein 216)
- RETREG3 (reticulophagy regulator family member 3)
- TONSL (tonsoku like, DNA repair protein)
- WDR47 (WD repeat domain 47)
- KCNK1 (potassium two pore domain channel subfamily K member 1)
- GCNA (germ cell nuclear acidic peptidase)
- ZNF211 (zinc finger protein 211)
- C3orf70 (chromosome 3 open reading frame 70)
- POLD2 (DNA polymerase delta 2, accessory subunit)
- YPEL2 (yippee like 2)
- PBXIP1 (PBX homeobox interacting protein 1)
- POGLUT3 (protein O-glucosyltransferase 3)
